# myc 17159920 cancer cell lines lof human gpl570 gds2526

Organism: Homo sapiens
Source: Enrichr library TF-LOF Expression from GEO
Set type: genes differentially expressed after knockdown, knockout, mutation or overexpression of the named gene
Resource: http://www.ncbi.nlm.nih.gov/geo/

Up-regulated or higher (156):
215337_AT, 217375_AT, 225714_S_AT, 236829_AT, 238555_AT, 242347_AT, AB062480, ABI2, AF085837, AF086013, AF130084, AI270858, AI283729, AI434789, AI569844, AI915566, AK025238, AL049289, AL137292, AP3D1, APPBP2, ARFGEF3, ATF3, ATOX1, ATP8A2,
AU145390, AU147104, AU151944, AW452035, BC021910, BC024025, BC027323, BC036688, BC042678, BCL6, BE327742, BE504582, BE672659, BF510450, BTBD9, BU680030, BU743000, CBR3-AS1, CBX3, CCDC169, CCDC50, CCDC88A, CD247, CEBPD, CHRNB3,
CMTM2, COL12A1, CSNK1G3, CSTF3, CXCL9, DAG1, DEFB1, DGKG, DNAH14, DNAJC12, DNAJC4, ERCC1, FLJ37035, FLVCR2, FXYD2, GATD1, GNB4, GPATCH1, GRAMD1C, GREM1, GSTA4, HECTD4, HNRNPA1P33, HOXB5, HSF1,
IVD, KIAA0894, KLF15, LIN54, LINC00673, LOC100505862, LOC100506100, LOC100506779, LOC100507362, LOC158863, LOC255130, LOC285847, LOC440900, LOC642620, LTBP4, MAP1A, MAPK11, MARCHF1, MAT1A, MOB1A, MYC, MYOD1, NAMPT, NBPF10, NEK10,
NME6, NSA2, OGFRL1, OR10H3, OR2H1, OR51E1, OR52K3P, OSBPL3, PARVB, PCMT1, PDXDC2P, PHYHIP, PNLDC1, POMT1, POSTN, PRDX5, PRF1, PRR11, PSMG2, QSOX2, RAB18, RIMBP2, RIMS4, RNF40, RPTOR,
RSPO2, RTL10, SAXO6, SDC1, SFXN5, SP8, STK11IP, STRC, TAF8, TM4SF5, TMEM229B, TMT1B, TPM3P9, TRD, TRIQK, TTC12, UCK2, UGT2B15, USP16, VAT1L, WFDC5, XYLB, YARS2, ZC3H7A, ZCCHC8,
ZFAND5, ZFP57, ZNF219, ZNF732, ZNF880, ZSCAN26

Down-regulated or lower (373):
1555616_AT 1556103_AT 1556590_S_AT 216715_AT 217524_X_AT 220881_AT 230957_AT 234819_AT 235837_AT 236411_AT 236460_AT 236801_AT 237965_AT 238309_X_AT 240921_AT 241593_X_AT 242453_AT 242749_AT 244066_AT 244343_AT AA181233 AA195014 AA521154 AA682674 AA733018
AA781731 AA971848 ABCC10 ABHD16B ABLIM2 ADAMTS1 ADCK1 ADCY5 AF086790 AF194537 AF234262 AF279782 AI076018 AI082085 AI149976 AI202707 AI203608 AI218542 AI400672 AI498207 AI580163 AI638235 AI671540 AI674070 AI681043
AI693193 AI702465 AI820991 AI916887 AI939314 AI970367 AJ275413 AK022803 AK024143 AK024231 AK026725 AK027254 AKAP10 AL133564 AL162044 AL691692 AL713632 AL832082 AL833708 ALMS1 AMIGO3 ANGPTL2 ANGPTL4 ANKH ANKRD42
ANTXR1 ANXA2 ARHGAP5 ARL3 ARMC10 ASPH ASRGL1 ATE1 ATF5 AU150078 AUH AV710542 AVPI1 AW170044 AW293961 AW294973 AW975183 AZGP1P1 BAIAP2 BANK1 BASP1 BC014231 BC019031 BC028967 BC031557
BC040322 BC040646 BC040862 BCAP29 BE048525 BE327552 BE551395 BE618178 BF433065 BF511884 BF512028 BF970044 BG054792 BG292251 BIN1 BMP2K BTN3A1 C6orf89 C8A C9 CALML3 CALR CCDC120 CCDC15 CD84
CDK18 CELA2A CEP70 CFDP1 CHN2 CLEC11A CLEC12A CNDP1 CNKSR3 CNOT1 CNOT4 CNST COLGALT1 CRKL CTSS CTTN CUL5 CWH43 CXXC5 CYP4A11 D17207 D55640 DCUN1D5 DENR DHRS13
DLGAP1 DOCK5 DPP3 DST ECH1 EDEM1 EDNRA ENC1 ENTPD1-AS1 ERO1A ESD ETV5 EVC2 FABP4 FAM110B FERMT1 FHIP2A FMO5 FMO9P FNDC3A G3BP1 GALM GALNT18 GAS6-AS1 GCNT2
GFOD1 GLRA3 GLUD2 GLYATL2 GNG4 GPATCH4 GPC3 GREB1 GTF3C4 GZMM HCK HIPK2 HMGN1 HMGN3 HOXB9 HYCC2 IFI44 IMMP2L IPO7 ISG20 IWS1 KCNIP4 KCNS2 KCTD2 KMT2D
KPNA2 KPTN KRCC1 KTN1 KYNU LDLRAD3 LGALS14 LGALS2 LIMD1 LINC00641 LINC00698 LNPEP LOC100130285 LOC100288594 LOC100289086 LOC100506798 LOC145694 LOC151657 LOC286382 LOC645984 LOXL1 LRRC15 MC3R MCM3 MCM5
MFSD6 MIDN MIF4GD MINK1 MKNK1 MMD2 MND1 MOB3A MORF4 MOXD1 MRPS21 MSTO1 MUC20 MUC3B N64867 NAP1L4 NCBP1 NCKIPSD NEDD4L NFKBIB NMNAT1 NMUR1 NOP9 NRXN2 NSD3
NSG1 NTN4 NUBP2 NUDT4 OR5I1 OR5L2 OSTM1 OXR1 PAPPA PCDHB14 PCNP PCSK6 PDGFRB PDIK1L PFKFB2 PHF10 PIP4P1 PKNOX1 PLAAT1 PNPLA4 POFUT1 POLR3G PPA2 PPP1CC PRDM16
PRDM2 PRKCE PRMT1 PRODH PRTFDC1 PTPN23 QKI RAB35 RALGAPA2 RBM27 RBM48 RBMX REC8 REPS2 RGN RNF145 RNF187 RORA RPL4 RPS6 RSAD2 SAMD5 SCD SCYL2 SDHA
SEC61A2 SEC62 SERTAD4 SETD5 SF3A1 SIL1 SLC25A1 SLC25A37 SLC28A2 SLC2A12 SLC35D4 SLC43A3 SLC4A7 SLC6A2 SLC9B2 SMARCD3 SMG5 SMKR1 SPATA22 SPTBN5 SRD5A1 SRSF12 SSBP1 SSX2IP SSX4B
STAC2 STAT3 STK17B STPG3 STRAP STXBP4 SYS1 T99769 TAB3 TAF7L TAGAP TARS1 TAS1R1 TATDN3 TBPL1 TCP10L TCTN1 TGFBR1 TIMM8A TLX3 TMEM108 TMEM201 TMEM219 TMEM260 TOM1L1
TPRG1 TSR1 TSR3 TUT1 UBE2F UBE2L3 UMODL1-AS1 UNC93B1 USP47 WAPL WDR35 WDR90 WHAMMP2 WWC2-AS2 WWTR1-AS1 XPNPEP1 YAF2 ZBTB32 ZBTB7B ZEB1 ZFHX4-AS1 ZNF385D ZNF503-AS2

Study: GDS2526
